Organism: Mus musculus
Source: Enrichr library RNAseq Automatic GEO Signatures Mouse
Set type: genes differentially expressed between conditions of a GEO RNA-seq study

Up-regulated or higher (250):
2210409E12Rik, 8030474K03Rik, A2m, AC149090.1, Acp6, Acta2, Adam23, Adamts9, Adamtsl4, Adcy1, Adgre5, Ahnak2, Aldh1l1, Alpl, Alyreffm13, Alyreffm14, Alyreffm15, Alyreffm16, Alyreffm17, Alyreffm4, Ankrd35, Ano3, Ap3m2, Arhgef10l, Arl14epl,
Asb9, AU022751, BC061212, BC080695, Bcor, Bcorl1, Bend2, Bicral, Birc5, Brsk1, Btg3, Calcoco2, Capn11, Cbln1, Ccnd2, Cd74, Cdh2, Cdkn2a, Chd2, Chit1, Cisd3, Col1a1, Col1a2, Col2a1, Col9a2,
Cpm, Crispld2, D1Pas1, Dab2ip, Dazl, Dcdc2c, Ddx4, Dennd2b, Dgat2, Dhtkd1, Dlgap3, Dmrt1, Dmrt3, Dmrtb1, Dmtn, Dpysl3, Dux, DUXF1, Dyrk1b, Eif1ad19, Eif1ad3, Eif1ad4, Elobl, Elovl2, Emp1,
Enah, Epha2, Epop, Erdr1x, Esrrb, Fgf1, Fkbp6, Fmr1nb, Foxo3, Gabarapl2, Galnt6, Gata4, Gli1, Gli2, Gm11543, GM21293, Gm4779, Gm5989, Gpa33, Gpat2, Grb10, H1f0, H2-M5, H2ac25, Hal,
Hck, Hormad1, Hoxa1, Hoxa10, Hoxb13, Hoxb9, Hoxc13, Ide, Igfbp2, Inhbb, Jam2, Kank2, Kat6b, Kcnk5, Kdm5b, Kidins220, Kif26a, Kit, Klf3, Klf4, Lef1, Lrrc2, Fez1, Mael, Mageb10-ps,
Mageb4, Mapt, Mdga1, Megf11, Meis2, Mllt10, Mmp11, Morc1, Mov10, Mov10l1, Mplkipl1, Mras, Mreg, Msantd5f10, Msantd5f7, Msi2, Msln, Mybl2, Myo1f, Nanog, Nfatc2ip, Nid1, Nkx2-9, Nnat, Nodal,
Notum, Npr1, Nrcam, Ntn1, Nxn, Nynrin, Ooep, Pdgfc, Peak1, Pgs1, Phf21a, Piwil2, Plekha6, Pnma6e, Porcn, Pramel31, Pramel50, Prdm14, Prdm16, Ptch1, Raet1e, Rbmxl2, Rec8, Rhox13, Rinl,
Rnd3, Rnf169, Rpl10l, Rpl39l, Rptor, Sall3, Scpep1, Tdh, Sema3e, Senp3, Septin1, Serpine2, Sfi1, Spp1, Skic2, Slc25a20, Slit2, Socs3, Sohlh2, Sox15, Sox4, Stag3, Stoml1, Stra8, Syce1,
Sycp1, Syngr2, Synm, Taf7l, Tbcel, Tbx3, Tbx4, Tcl1, Tcstv1a, Tcstv1b, Tcstv2b, Tcstv5a, Tdpoz3, Tesc, Tex13b, Tex19.1, Tgfbi, Tgm2, Thbs1, Tk1, Tmc6, Tmc8, Tmem132c, Tmem39a, Tmem43,
Tmem72, Tmem86a, Tmem92, Tnfrsf22, Tnfsf12, Tnfsfm13, Tnrc6c, Trap1a, Trim32, Trp53i11, Tuba3a, Usp17la, Usp17lc, Usp17le, Usp26, Vcan, Vim, Vmac, Zfhx2, Zfp229, Zfp750, Zmym3, Zscan4d, Zscan4f, Zswim8

Down-regulated or lower (249):
Abhd8, Cd63, Tmem254, Optn, Sms, Nlrp4f, Plvap, Gramd1a, Sort1, Lrp5, Glud1, Tpm4, 2310022B05Rik, 2810025M15Rik, Acadl, H2-K2, Nudt21, 2610528J11Rik, Cdk2, Fdps, Aldoc, Olig1, Igsf8, Ap1m2, Slc9a5,
Plekha2, Jak3, Insig1, Cldn7, Rpl18a, Ddx39a, Tkt, Tomm20, Cdcp1, Prdx2, Ano8, Ackr4, Fasn, Tnfrsf12a, Pim2, Fem1b, Wdfy1, Ap3b2, Tjp3, Ak2, Cgn, Lamc2, Scd1, Capns1, Pdha1,
Fnta, Cxcl16, Dll3, P4hb, Slc35f2, Fam110c, Scd2, Ilf3, Mthfd1, Bst2, Naprt, Atp1b1, Des, Tmco6, Slc39a4, Gm14494, Casp3, Plod1, Nav2, Fth1, Mapk6, Rnf213, Thap11, Agpat3, Rdh11,
Pgk1, Gadd45g, Acsl5, Ca4, Smarca4, GM11518, Gstm2, Frem2, Cyp51, Specc1, Zkscan17, Tuba1a, Slc68a1, Pard3, Ndrg1, Capg, Rbbp7, Actn3, Hmgcs1, Atp1b2, Mapk12, Cers2, Rnf122, Tes, Pip4p2,
Odc1, Kcnk1, Ifi30, Phlda2, Enpp2, Cdh1, Arhgdia, Hmgcr, Oxct1, Scarb2, Sqle, Klhl13, Epcam, F2rl1, Sparc, Sms-ps, Cstb, Gab1, Carm1, Hectd1, Fkbp9, Utf1, Def8, Psat1, Lss,
Tmem63a, Lipg, Cyba, Timm29, Lgals1, Junb, Mvd, Ldha, Atxn10, Colgalt1, Laptm4b, Mpzl2, Nav1, Cavin1, Aldh9a1, Mef2d, Phf19, Gpd2, Bspry, Litaf, Abcc1, Nr1d1, Msmo1, Myh10, Rab15,
Pa2g4, Apela, Itga3, Slc7a6, Gnai2, Slc38a4, Csnk2a2, Speg, Septin8, Tlcd3b, Mapk8ip2, Esrp1, Lin28a, Gldc, Zc3hav1, Rab11fip1, Dnmt3b, Gadd45b, Baz1a, Foxh1, Hdgf, Got2, Gstm1, Myb, Arsa,
Ldhb, Dusp4, Sh3gl2, Cpe, Fabp3, Pianp, Plp2, Cnn2, Slc20a1, Idi1, Prelid3a, Ubr7, Mapk8ip1, Slc1a3, Slc25a5, Plcg2, Rigi, Actg1, Rhou, Aco1, Podxl, Cln6, Nrk, Eif4b, Prom1,
B4galt1, Gsr, Slc44a2, Kars1, Serpinb6a, Crb3, Slc5a5, Hdac7, Trh, Alyref, Trim63, Inava, Grb7, Engase, Msn, Cldn6, Cmtm4, Hif3a, C2, Gramd2b, Dynll2, Amfr, Cdca5, Gps1, Arrb1,
Crabp2, Smagp, Mgat4b, Saraf, Slc25a4, Hsd17b11, Rlim, Scarb1, Ptk2b, Eif4a3, Bhlhe40, Cldn4, Slc25a30, Fads2, Gm13237, Emb, Hip1, Arrdc2, Arhgap33, Wfdc2, Per1, Gm10052, Pttg1ip, Cyb5r3

Gene list: Rnaseq Protected Bap1 Mesc GSE120413 5
Study: GSE120413
